# Elimusertib hydrochloride_BT-474

Organism: Homo sapiens
Source: Harmonizome dataset Tahoe Therapeutics Tahoe 100M Perturbation Atlas
Set type: drug perturbation
Association: gene-drug perturbation associations by differential expression of gene following drug perturbation
Measurement: gene expression by RNA-seq

Elimusertib hydrochloride perturbation in BT-474 cell line (Tahoe Therapeutics)

Increased expression (100):
- CEP250 (centrosomal protein 250)
- NCOA3 (nuclear receptor coactivator 3)
- FBXL20 (F-box and leucine rich repeat protein 20)
- MYH9 (myosin heavy chain 9)
- PPP1R15A (protein phosphatase 1 regulatory subunit 15A)
- HNRNPA1 (heterogeneous nuclear ribonucleoprotein A1)
- UNC13B (unc-13 homolog B)
- HNRNPA2B1 (heterogeneous nuclear ribonucleoprotein A2/B1)
- PPP6R3 (protein phosphatase 6 regulatory subunit 3)
- SPTAN1 (spectrin alpha, non-erythrocytic 1)
- FAM168A (family with sequence similarity 168 member A)
- HSP90AB1 (heat shock protein 90 alpha family class B member 1)
- VEGFA (vascular endothelial growth factor A)
- KRT18 (keratin 18)
- PTMA (prothymosin alpha)
- HNRNPU (heterogeneous nuclear ribonucleoprotein U)
- HSPA8 (heat shock protein family A (Hsp70) member 8)
- INTS6 (integrator complex subunit 6)
- ARIH1 (ariadne RBR E3 ubiquitin protein ligase 1)
- DSPP (dentin sialophosphoprotein)
- STAT1 (signal transducer and activator of transcription 1)
- MSI2 (musashi RNA binding protein 2)
- MYO10 (myosin X)
- ADAR (adenosine deaminase RNA specific)
- RPS6KB1 (ribosomal protein S6 kinase B1)
- FOXO3 (forkhead box O3)
- CANX (calnexin)
- HNRNPC (heterogeneous nuclear ribonucleoprotein C)
- ERBB2 (erb-b2 receptor tyrosine kinase 2)
- EIF2AK2 (eukaryotic translation initiation factor 2 alpha kinase 2)
- RC3H1 (ring finger and CCCH-type domains 1)
- PRLR (prolactin receptor)
- UBR5 (ubiquitin protein ligase E3 component n-recognin 5)
- PARP14 (poly(ADP-ribose) polymerase family member 14)
- CBFA2T2 (CBFA2/RUNX1 partner transcriptional co-repressor 2)
- SET (SET nuclear proto-oncogene)
- ANKRD11 (ankyrin repeat domain 11)
- STARD3 (StAR related lipid transfer domain containing 3)
- LRRC59 (leucine rich repeat containing 59)
- HIVEP2 (HIVEP zinc finger 2)
- FHIP1A (FHF complex subunit HOOK interacting protein 1A)
- INSR (insulin receptor)
- YAP1 (Yes1 associated transcriptional regulator)
- HELZ2 (helicase with zinc finger 2)
- ZHX2 (zinc fingers and homeoboxes 2)
- DNAJC5 (DnaJ heat shock protein family (Hsp40) member C5)
- RCOR1 (REST corepressor 1)
- SERPINA3 (serpin family A member 3)
- RAB10 (RAB10, member RAS oncogene family)
- FLNA (filamin A)
- NCOR2 (nuclear receptor corepressor 2)
- AFF1 (ALF transcription elongation factor 1)
- SLFN5 (schlafen family member 5)
- CTNNA1 (catenin alpha 1)
- GNB1 (G protein subunit beta 1)
- EIF4G1 (eukaryotic translation initiation factor 4 gamma 1)
- PLEC (plectin)
- DIP2C (DIP2 acetate--CoA ligase C (putative))
- SMG1 (SMG1 nonsense mediated mRNA decay associated PI3K related kinase)
- PBX1 (PBX homeobox 1)
- CALR (calreticulin)
- ADARB1 (adenosine deaminase RNA specific B1)
- HMGB2 (high mobility group box 2)
- GOLGB1 (golgin B1)
- ABTB2 (ankyrin repeat and BTB domain containing 2)
- OAS3 (2'-5'-oligoadenylate synthetase 3)
- YME1L1 (YME1 like 1 ATPase)
- OGA (O-GlcNAcase)
- LARGE1 (LARGE xylosyl- and glucuronyltransferase 1)
- BCAS1 (brain enriched myelin associated protein 1)
- ZSWIM6 (zinc finger SWIM-type containing 6)
- BAZ1A (bromodomain adjacent to zinc finger domain 1A)
- STIP1 (stress induced phosphoprotein 1)
- ACIN1 (apoptotic chromatin condensation inducer 1)
- SP100 (SP100 nuclear body protein)
- DNAJA1 (DnaJ heat shock protein family (Hsp40) member A1)
- TNFAIP2 (TNF alpha induced protein 2)
- VCP (valosin containing protein)
- ARID4B (AT-rich interaction domain 4B)
- NPM1 (nucleophosmin 1)
- NDUFAF6 (NADH:ubiquinone oxidoreductase complex assembly factor 6)
- DNM2 (dynamin 2)
- GSDMB (gasdermin B)
- RABGEF1 (RAB guanine nucleotide exchange factor 1)
- KDM3A (lysine demethylase 3A)
- SRCIN1 (SRC kinase signaling inhibitor 1)
- DYNC1H1 (dynein cytoplasmic 1 heavy chain 1)
- JAK1 (Janus kinase 1)
- NFE2L1 (NFE2 like bZIP transcription factor 1)
- HSP90AA1 (heat shock protein 90 alpha family class A member 1)
- USO1 (USO1 vesicle transport factor)
- DENND5A (DENN domain containing 5A)
- KDM4B (lysine demethylase 4B)
- TNRC6B (trinucleotide repeat containing adaptor 6B)
- TBC1D8 (TBC1 domain family member 8)
- ARHGAP35 (Rho GTPase activating protein 35)
- PNN (pinin, desmosome associated protein)
- TIPARP (TCDD inducible poly(ADP-ribose) polymerase)
- GALNT18 (polypeptide N-acetylgalactosaminyltransferase 18)
- RNASE12 (ribonuclease A family member 12 (inactive))

Decreased expression (100):
ZMYND8 VMP1 ASPH HMGCS1 ANKRD36C TENM2 ACACA ABCC3 ACTG1 RPL23 RARRES1 CCND1 THSD4 OSMR CYP1B1 POTEF SLC38A1 ACSS2 ANXA2 TRPS1 DNAH14 CATSPERB SCD YWHAB RPL35A
GPRC5A INPP4B GAPDH CALM1 NTN4 ZFP36L1 TMEM165 TMSB10 ITGA3 RAB22A TMEM45B NT5C2 TMEM123 MYL12A RPL37A RPS6KA3 ITGB6 SERPINB4 EGR1 DYNLRB1 DENND1B WSB1 TPT1 TMC5 S100A9
MIPOL1 CEMIP MYOF RPS24 CYP1A1 CLTC UGCG LDLR GRB7 ITGA2 MGST1 SERPINB3 PHLDB2 ITGB1 HIF1A IER3 TAX1BP1 MSMO1 FTL DOCK5 RPS12 RPL30 TNIK RPS19 GDPD1
TSC22D2 NCOA6 ITFG1 TXNRD1 NF1 MDM2 GLCCI1 CD55 VDAC1 KRT7 GPCPD1 SPTSSB RPL34 RPL5 SLC7A2 RPL9 PLCB1 RPS3 IL1RAPL2 PARP4 S100A14 ARHGAP29 CLDN4 CLIP1 LOC112694756
